Gene set: SA-440772
Species: Homo sapiens
Database: Harmonizome dataset LINCS L1000 CMAP Chemical Perturbation Consensus Signatures
Set type: small molecule perturbation
Association: gene-small molecule associations by differential expression of gene following small molecule perturbation
Measurement: gene expression by L1000 assay

Increased expression (1):
EPHA3
